GCNT4
Homo sapiens, Harmonizome dataset CM4AI KOLF21J CRISPRi Gene Perturbation Atlas

glucosaminyl (N-acetyl) transferase 4, core 2.  (NCBI Entrez Gene Database, 51301)

Set type: gene perturbation
Association: gene-gene perturbation associations by differential expression of gene A following perturbation of gene B
Measurement: gene expression by RNA-seq

Increased expression (240):
ATOH1, PCDHA13, SPI1, PKD2L1, GABRR1, PRM1, TACR2, APOBEC4, CATSPERD, PCDHB10, CD96, DUSP15, GYPB, KCNMB1, RBM20, LRRC24, SMIM42, IGIP, PLCD4, CATSPERH, SPINK4, SPOCK2, CHRND, UGT1A8, TXNDC8,
COLEC10, IZUMO3, IGFL2, ISM2, NYAP2, IL11RA, P2RY6, MS4A6E, NTRK1, CFHR4, TMPRSS11D, LAPTM5, ENPP6, LILRA6, EPPIN, PCDHB7, TRPV6, DEFB124, GMFG, RGPD4, SLC28A2, B3GNT3, GALR2, KLLN, GCKR,
SPMIP1, FABP2, PNMA5, OR10A2, CIMIP7, SKOR2, FFAR4, MTTP, NFAM1, ADH1B, CHRNB3, EXOC1L, LORICRIN, MYPN, IMPG2, ARL14EPL, PRDM7, CNTN6, DLK2, PNPLA1, LRRC73, CFAP206, MYEOV, SRPK3, GBP7,
ALX4, TRARG1, PNLIPRP1, SATB1, VN1R2, RTL5, SPRR2F, WDR97, FGFBP2, TARM1, PDE1B, SCRT2, ADAMTSL4-AS2, AMHR2, MAG, ERVFRD-1, EDAR, MAGEB3, CLDN2, MIP, HSPB6, DNAAF6, CCR9, EXOC3L4, NPFF,
KLRF2, H4C15, SLAMF6, RNF113B, UBL4B, CFAP99, ITIH2, CXCR6, FBXO39, HGFAC, BLID, SMIM22, GBA3, PLA2G4E, FCN3, MAGEB17, ZMYND15, ANKRD62, ZNF679, ENTPD8, VWA3B, IER5L, OR13A1, IL40, DNAJC22,
MAB21L1, PAGE4, LRCOL1, C6orf163, EHF, RAD51AP2, POF1B, CST7, CEBPE, DNAH12, KCNA6, CYP1A1, GRIN1, HAMP, SLC7A9, TMEM132E, FNDC8, CALHM1, SLC6A13, SPTBN5, DDX4, STEAP4, SLC38A3, GOLGA8J, SEL1L2,
CXCR5, MOS, LPA, NLRP3, C5orf46, LOXL4, NPC1L1, CLUL1, NAT8, CNR2, ANKRD30B, GSDMC, BCL2A1, SLC17A8, FADS6, BIN2, PRDM9, KLK12, PATE4, LAMP3, COMP, CLCA4, CLEC18C, FCAR, PADI6,
HLA-DQA1, TMPRSS12, TGM5, ITGB7, TGM6, SSX3, RAB33A, CYP2C8, MTERF3, ACOT9, TADA2B, COG2, PHC1, WDR47, LRIF1, SYCE2, JMJD1C, HMBOX1, WNT16, TAF1C, USP39, CHAD, ANAPC13, ZNF441, GAPDHS,
RGS11, GDI2, ITGB1BP2, SGCB, CUX1, TRPC4, GPCPD1, SLC66A1, CORO1C, PYGO1, GPANK1, HES4, DMP1, CHORDC1, ATP11B, MBD6, BRINP1, SATL1, THG1L, NCAM1, PHEX, SLC20A2, FES, PWWP2A, SDC2,
SLC8B1, MAGI1, NAA50, VCAN, SLC60A2, PPP4R1, PDGFRA, MUTYH, OTUD3, KIF2C, HARS1, KLK13, PTPRN2, USP15, PTPN1

Decreased expression (84):
ADIRF, NRBP2, CNR1, UPB1, OSBPL3, AURKAIP1, SIRAL2, CLCF1, CAMK1G, RARRES2, DDX50, TNNI1, ZNF492, TRPC7, AGA-DT, DUSP9, TMEM40, CACNG2, ARHGAP6, TSGA10IP, ZNF285, ENPP3, GPR35, F11, SLC6A12,
ACOX2, EPHA3, RGS3, NACA2, DES, CMTM5, CALY, C10orf105, PDCD1, RPS6KA4, THAP10, PNCK, SFT2D3, DZIP1L, PUM2, JPH4, ERP29, STK36, CETN2, MRPL58, LIF, SRCAP, TYMS, MMP19, RPL12,
DNAH5, NHLH1, TMEM253, TAF10, CSRP2, DNAAF10, CNPPD1, SNU13, IFFO1, GOLGA6L10, TNFRSF11B, BRI3, SKIDA1, UGGT2, ACTR8, ZNF343, RECQL5, NPR1, PLPPR5, DPPA2, PTGES3L, PIK3R5, PLAAT1, TBC1D17, SH2B3,
GAREM2, SETDB1, NAA15, GLOD4, ZSCAN22, CDK16, VAPB, PRADC1, TMEM141
